# suprofen-4123

Organism: Homo sapiens
Source: Harmonizome dataset CMAP Signatures of Differentially Expressed Genes for Small Molecules
Set type: small molecule perturbation
Association: gene-small molecule associations by differential expression of gene following small molecule perturbation
Measurement: gene expression by microarray

Increased expression (99):
- BLTP3B (bridge-like lipid transfer protein family member 3B)
- PCSK6 (proprotein convertase subtilisin/kexin type 6)
- AGFG2 (ArfGAP with FG repeats 2)
- MYOZ3 (myozenin 3)
- OR7A17 (olfactory receptor family 7 subfamily A member 17)
- GSTCD (glutathione S-transferase C-terminal domain containing)
- HPX (hemopexin)
- PPP2R5B (protein phosphatase 2 regulatory subunit B'beta)
- NDST1 (N-deacetylase and N-sulfotransferase 1)
- PLEKHA2 (pleckstrin homology domain containing A2)
- PDCD2 (programmed cell death 2)
- FGD1 (FYVE, RhoGEF and PH domain containing 1)
- ZNF551 (zinc finger protein 551)
- TIMP3 (TIMP metallopeptidase inhibitor 3)
- ITPR2 (inositol 1,4,5-trisphosphate receptor type 2)
- DMXL2 (Dmx like 2)
- CACNA1H (calcium voltage-gated channel subunit alpha1 H)
- CHRNA2 (cholinergic receptor nicotinic alpha 2 subunit)
- DGKQ (diacylglycerol kinase theta)
- XIAP (X-linked inhibitor of apoptosis)
- SFTPB (surfactant protein B)
- USP46 (ubiquitin specific peptidase 46)
- ATP2B4 (ATPase plasma membrane Ca2+ transporting 4)
- BTBD8 (BTB domain containing 8)
- NMNAT2 (nicotinamide nucleotide adenylyltransferase 2)
- RUNX1T1 (RUNX1 partner transcriptional co-repressor 1)
- CYTH1 (cytohesin 1)
- ETV5 (ETS variant transcription factor 5)
- CXCR6 (C-X-C motif chemokine receptor 6)
- HS6ST1 (heparan sulfate 6-O-sulfotransferase 1)
- SOX2 (SRY-box transcription factor 2)
- HCN2 (hyperpolarization activated cyclic nucleotide gated potassium and sodium channel 2)
- INE1 (inactivation escape 1)
- HCFC1 (host cell factor C1)
- PCDH9 (protocadherin 9)
- HSPG2 (heparan sulfate proteoglycan 2)
- NCKIPSD (NCK interacting protein with SH3 domain)
- RASIP1 (Ras interacting protein 1)
- MIIP (migration and invasion inhibitory protein)
- MMP11 (matrix metallopeptidase 11)
- SAMD4A (sterile alpha motif domain containing 4A)
- SUGP1 (SURP and G-patch domain containing 1)
- TUBA3C (tubulin alpha 3c)
- CASP10 (caspase 10)
- FBXO2 (F-box protein 2)
- RAB3IL1 (RAB3A interacting protein like 1)
- MSI1 (musashi RNA binding protein 1)
- FBN1 (fibrillin 1)
- COMT (catechol-O-methyltransferase)
- IGHG1 (immunoglobulin heavy constant gamma 1 (G1m marker))
- ANKRD55 (ankyrin repeat domain 55)
- CEND1 (cell cycle exit and neuronal differentiation 1)
- LPCAT4 (lysophosphatidylcholine acyltransferase 4)
- DTX2 (deltex E3 ubiquitin ligase 2)
- NUDT11 (nudix hydrolase 11)
- KIAA0319L (KIAA0319 like)
- SECTM1 (secreted and transmembrane 1)
- HCN4 (hyperpolarization activated cyclic nucleotide gated potassium channel 4)
- NBL1 (NBL1, DAN family BMP antagonist)
- TFAP4 (transcription factor AP-4)
- CAMK4 (calcium/calmodulin dependent protein kinase IV)
- UBA6 (ubiquitin like modifier activating enzyme 6)
- CRY2 (cryptochrome circadian regulator 2)
- SAG (S-antigen visual arrestin)
- APAF1 (apoptotic peptidase activating factor 1)
- RPS4Y1 (ribosomal protein S4 Y-linked 1)
- STUM (stum, mechanosensory transduction mediator homolog)
- PLLP (plasmolipin)
- GNG11 (G protein subunit gamma 11)
- SPON1 (spondin 1)
- NHERF2 (NHERF family PDZ scaffold protein 2)
- MMP14 (matrix metallopeptidase 14)
- CLEC4E (C-type lectin domain family 4 member E)
- IKZF1 (IKAROS family zinc finger 1)
- WHRN (whirlin)
- NR4A2 (nuclear receptor subfamily 4 group A member 2)
- CYP4F12 (cytochrome P450 family 4 subfamily F member 12)
- RECQL5 (RecQ like helicase 5)
- TRIM29 (tripartite motif containing 29)
- HNRNPH1 (heterogeneous nuclear ribonucleoprotein H1)
- HIPK2 (homeodomain interacting protein kinase 2)
- ADGRL1 (adhesion G protein-coupled receptor L1)
- LIMCH1 (LIM and calponin homology domains 1)
- CCZ1 (CCZ1 vacuolar protein trafficking and biogenesis associated)
- IBTK (inhibitor of Bruton tyrosine kinase)
- ODAD2 (outer dynein arm docking complex subunit 2)
- ATP9B (ATPase phospholipid transporting 9B)
- ACP3 (acid phosphatase 3)
- SIK3 (SIK family kinase 3)
- SOCS7 (suppressor of cytokine signaling 7)
- SSPN (sarcospan)
- HTR1B (5-hydroxytryptamine receptor 1B)
- FBLN1 (fibulin 1)
- PRKAR1B (protein kinase cAMP-dependent type I regulatory subunit beta)
- RMND5A (required for meiotic nuclear division 5 homolog A)
- CYB5A (cytochrome b5 type A)
- NAB1 (NGFI-A binding protein 1)
- ZSWIM1 (zinc finger SWIM-type containing 1)
- RUNX1 (RUNX family transcription factor 1)

Decreased expression (98):
SLC12A9, EXD3, NPY6RP, FBXL7, CENPO, OPRPN, ERCC6, RIN2, HTR1F, ERO1A, PTPRM, NEAT1, LRP5L, FMOD, SMR3A, ABL2, CORO7, INPP5J, KCNS1, TENT5C, SDC3, CRMP1, ELP6, IQSEC2, FLJ21369,
STAB2, TAOK1, ADGRE5, FGL1, FADS2, NDOR1, ELOA2, PLAC1, CHST10, HOXB2, RPGR, PLEKHO2, ZBTB44, IL4R, SLN, POMT2, IFIT1, GRM6, KRT83, PRSS53, CYP26A1, GEMIN8, TM4SF4, H3C6, RFNG,
SCGB2A2, SRPX, C10orf95, DVL1, COX6A2, FAM186A, C8ORF60, PPP2R3B, MGC2889, INO80D, FBXL8, KCTD7, SGK2, FAM120C, BTN2A2, PLEKHF1, GNA14, ZNF205, SPINK2, C1orf21, SPAG4, TBX19, ZNF304, UPK2, DRD1,
ALS2CL, ZNF767P, DYRK3, LINC00597, TRAIP, RAMP1, CFAP69, LTBP2, NLRX1, B9D2, ZNF280A, ZNF10, A2M, GNG13, POPDC3, AMH, HYI, PPT2, VIPR1, KRT13, CPED1, SPINK4, TNS2
